# TCF7 KO mouse GSE20754 sample 3010

Organism: Mus musculus
Source: Enrichr library Gene Perturbations from GEO
Set type: genes differentially expressed after knockdown, knockout, mutation or overexpression of the named gene
Resource: http://www.ncbi.nlm.nih.gov/geo/

Up-regulated or higher (235):
Actb Actg1 Actr2 Actr3 Adgre5 Ahnak Anp32a Anp32b Arf6 Arhgap26 Arhgdib Arl1 Arl6ip1 Arln Arpc2 Art2a Atp1b3 Atp2b1 Atp5mc3 Atp5mf Atp6-ps AY036118 B2m B4galt1 Bag1
Baz1b BC005685 Bnip3l Calm2 Capza1 Ccl5 Ccr2 Cd2 Cd3e Cd3g Cd47 Cd48 Cd52 Cd53 Cd8a Cd8b1 Cdc42 Cfdp1 Chd3 Chmp4b Cmpk1 Cox20 Cox6b1 Cox7c-ps1 Csde1
Cst3 Ctsd Cul3 Cx3cr1 Cxcr6 Ddx3y Ddx5 Dnaja1 Eif2s3y Eif4g2 Emp3 Epsti1 Erdr1x Fam177a Fasl Fth1 Fxyd5 Fyb1 G530012D18Rik Gabarap Gimap4 Gm10548 Gm15466 Gm20939 Gnai2
Gnb1 Gtf2a1 Gvin1 Gzma Gzmb H2-K1 H2-L H2-Q7 H2-T25 H3f3b Hba-a1 Hbb-b1 Hbb-bt Hcls1 Hmga1 Hnrnpa2b1 Hnrnpd Hnrnpf Hnrnph1 Hnrnph3 Hnrnpm Hnrnpul2 Hsp90b1 Hspa5 Id2
Ikzf3 Il12rb2 Il18r1 Il18rap Il2rg Itgb1 Itm2b Jak1 Kcnj8 Kdm5d Klf2 Klhl6 Klrb1c Klrc1 Klrd1 Klrg1 Klrk1 Krtap10-22 Krtap17-1 Krtap5-3 Krtcap2 Laptm5 Lgals1 Lsp1 Luc7l2
Luc7l3 Ly9 Malat1 Mark2 Mbnl1 Mela Mir207 Mir320 Mir346 Mir483 Mir667 Mir684-1 Mir703 Morf4l1 Mrps18c Msn mt-Co2 Myl12a Myl12b Myl6 Nkg7 Nrdc Osbpl3 Ostf1 Pcna
Pdcd4 Picalm Plek Pnisr Ppp1r12a Prkar1a Prkch Ptma Ptp4a2 Ptprc Rad21 Rap1a Rap1b Rap2b Rap2c Rhoa Rn18s Rn28s1 Rn4.5s Rn7sk Rnasek Rny3 Rras2 Rs5-8s1 S100a10
S100a11 S100a4 S100a6 S100a9 S1pr5 Samhd1 Satb1 Scarna17 Sdhc Selenow Selplg Septin11 Serbp1 Serinc3 Sh3bgrl3 Slamf7 Snord3b4 Sod1 Sp100 Spn Sppl2a Sppl3 Sptssa Srp54c Srsf2
Srsf5 Stk17b Stmn1 Sub1 Sumo2 Supt4b Sympk Sytl2 Tespa1 Thy1 Tm6sf1 Tmsb10 Tmsb4x Lcp1 Tpm4 Tpt1 Tram1 Trgv1 Trgv2 Trgv6 Trir Txn1 Txnip Tyrobp Ubb-ps
Ube2d2a Ube2d3 Ube2i Ube2z Vim Wbp1l Ywhae Ywhaq Ywhaz Zeb2

Down-regulated or lower (365):
ADSS, Aim2, Arhgap15, Arpc3, Atp11b, Atp5f1e, Atp5if1, Atp5mc2, Atp5mj, Atp6v0e, AW112010, B230219D22Rik, B230307C23Rik, Bcap29, Bola2, C1qbp, Camta1, Casp1, Cblb, Ccdc38, Ccnl1, Cct2, Cct5, Cd27, Cd28,
Cd3d, Cd69, Cdk19, Cetn3, Chd4, Clec2d, Cmah, Cnot6l, Cox17, Cox7a2l, Cstdc4, Ctla2a, Ctss, Cxcr3, Cyb5r4, Cyrib, Dars1, Dcaf12, Ddx3x, Dennd4c, Dgka, Dipk1a, Dkc1, Dnajb1, Dnajb9,
Dnajc3, Dnajc7, Dnttip2, Dock8, Dpp4, Dtd1, Dynlt1a, Eef1a1, Eef1b2, Eef1g, Eef2, Eif2s3x, Eif3e, Eif3f, Eif3h, Eif3k, Eif3m, Eif4a1, Eif4b, Emb, Emg1, Eomes, Etfa, Fam111a, Fau,
Fbl, Fcf1, Fis1, Fosb, Gas5, Gbp4, Gdap10, Gimap6, Gm10653, Gm12191, Gm13363, Gm2026, Gm4724, Gm5643, Gm5766, Gm6402, Gm6981, Gm8580, Gnl3, Gpbp1, Gpi1, Gpr183, Gspt1, Gstp1, Gtf2b,
Gtf2i, Gvin4, H4c1, H4c12, H4c3, H4c4, Hmgn2, Hnrnpa1, Hnrnpa1l2-ps2, Hsd17b10, Hsp90aa1, Hspa1b, Hspa8, Hspa9, Hspd1, Hspe1, Huwe1, Ifi203, Ifi27, Ifi27l2a, Ifit3, Igbp1, Ik, Il7r, Impact,
Impdh2, Irf2, Jun, Kdm6a, Klf6, Kmt2a, Larp1, Leprotl1, Llph, Lsm3, Lsm7, Ltb, Malsu1, Map3k7, Mat2a, Mbd2, Mdn1, Metap1, Mgst2, Micos13, Mif, Mir682, Mix23, Mrpl23, Mrpl39,
Mrps33, Ms4a4c, Ms4a6b, Naca, Ndufa10, Ndufaf2, Ndufb6, Nlk, Nme1, Nme2, Myc, Nop53, Nop56, Nop58, Npm1, Nr2c2, Nsa2, Nsg2, Nudc, Ogt, Ost4, P2ry10, Pa2g4, Paip2, Park7,
Parp8, Peli1, Pfdn5, Phpt1, Pin4, Pnrc2, Polr2g, Polr2h, Ppp1r11, Ppp1r14b, Ppp2r2a, Ppp2r5a, Prpf39, Prpf40a, Prrc2c, Psma1, Psma7, Psmb1, Psmb9, Psme1, Ptp4a1, Rabggtb, Rack1, Rad50, Ranbp9,
Rapgef6, Rars1, Rbm12b2, Rbm3, Ric8b, Rnf167, Rnf4, Rnu2-10, Rock2, Rpl10, Rpl10a, Rpl11, Rpl12, Rpl13, Rpl13a, Rpl15, Rpl17, Rpl18, Rpl18a, Rpl19, Rpl21, Rpl22l1, Rpl23, Rpl23a, Rpl24,
Rpl26, Rpl27, Rpl27a, Rpl28, Rpl29, Rpl3, Rpl30, Rpl31, Rpl32l, Rpl34-ps1, Rpl35, Rpl35a, Rpl36, Rpl36a, Rpl37, Rpl38, Rpl39, Rpl4, Rpl41, Rpl5, Rpl6, Rpl7, Rpl7a, Rpl8, Rpl9,
Rplp0, Rplp1, Rplp2, Rps10, Rps11, Rps12, Rps13, Rps14, Rps15, Rps15a, Rps15a-ps6, Rps16-ps2, Rps17, Rps18, Rps19, Rps2, Rps20, Rps21, Rps23, Rps24, Rps26, Rps27a, Rps27rt, Rps28, Rps29,
Rps3, Rps4x, Rps5, Rps6, Rps7, Rps8, Rps9, Rpsa, Rsrc2, Rtcb, Runx3, Sec11a, Sec22b, Sell, Sem1, Serp1, Sesn3, Sidt1, Slamf6, Slc38a2, Slc3a2, Smc4, Smc6, Smg1, Snhg5,
Snora23, Snora24, Snora3, Snora31, Snora33, Snora44, Snora61, Snora75, Snord104, Snord14d, Snord14e, Snord22, Snord3a, Snord47, Snord49b, Snord57, Snrpd2, Snrpd3, Snrpe, Spcs2, Srpk1, Srrm2, Srsf6, Ssh2, Stat1,
Stk38, Syngr1, Tab2, Taf10, Taf1d, Tbc1d8, Tbca, Tcf7, Tgtp1, Tnfrsf26, Tnfsf8, Tob1, Tomm7, Top2b, Tra2b, Trim12a, Trim30a, Trim44, Trmt112, Trp53, Trp53inp1, Tsr1, Tubb5, Uba52, Uqcrh,
Use1, Utp3, Utrn, Washc4, Wdr43, Wdr83os, Wwp1, Xcl1, Xist, Yeats4, Yy1, Zfas1, Zfp1003, Zfp971, Znhit6

Study: GSE20754
